LJP006 SKBR3 24H-AZD-7762-0.12
Homo sapiens, Enrichr library LINCS L1000 Chem Pert

Set type: genes differentially expressed after treatment with a drug or compound
Resource: https://clue.io/

Up-regulated or higher (83):
- ANXA6 (annexin A6)
- ASNS (asparagine synthetase (glutamine-hydrolyzing))
- ATF3 (activating transcription factor 3)
- AURKA (aurora kinase A)
- AURKB (aurora kinase B)
- BIRC3 (baculoviral IAP repeat containing 3)
- BUB1 (BUB1 mitotic checkpoint serine/threonine kinase)
- CALCA (calcitonin related polypeptide alpha)
- CBR3 (carbonyl reductase 3)
- CCN2 (cellular communication network factor 2)
- CCR7 (C-C motif chemokine receptor 7)
- CD8A (CD8 subunit alpha)
- CD9 (CD9 molecule)
- CDC20 (cell division cycle 20)
- CEMIP (cell migration inducing hyaluronidase 1)
- CENPE (centromere protein E)
- CEP55 (centrosomal protein 55)
- CIT (citron rho-interacting serine/threonine kinase)
- CSGALNACT1 (chondroitin sulfate N-acetylgalactosaminyltransferase 1)
- CSRP1 (cysteine and glycine rich protein 1)
- CSRP2 (cysteine and glycine rich protein 2)
- CXCL1 (C-X-C motif chemokine ligand 1)
- CXCL8 (C-X-C motif chemokine ligand 8)
- CYP1B1 (cytochrome P450 family 1 subfamily B member 1)
- CYTIP (cytohesin 1 interacting protein)
- EIF5A (eukaryotic translation initiation factor 5A)
- ETS2 (ETS proto-oncogene 2, transcription factor)
- FOLR1 (folate receptor alpha)
- G0S2 (G0/G1 switch 2)
- GBP1 (guanylate binding protein 1)
- H1-2 (H1.2 linker histone, cluster member)
- H2AC6 (H2A clustered histone 6)
- H2BC12 (H2B clustered histone 12)
- H2BC12L (H2B clustered histone 12 like)
- H2BC5 (H2B clustered histone 5)
- H2BC7 (H2B clustered histone 7)
- HMMR (hyaluronan mediated motility receptor)
- ICAM1 (intercellular adhesion molecule 1)
- IER5 (immediate early response 5)
- IL32 (interleukin 32)
- IRF1 (interferon regulatory factor 1)
- KIF14 (kinesin family member 14)
- KIF20A (kinesin family member 20A)
- KIF23 (kinesin family member 23)
- KYNU (kynureninase)
- LCN2 (lipocalin 2)
- LGALS1 (galectin 1)
- LRRN3 (leucine rich repeat neuronal 3)
- LTF (lactotransferrin)
- LUM (lumican)
- MSMB (microseminoprotein beta)
- NCAPG (non-SMC condensin I complex subunit G)
- NDC80 (NDC80 kinetochore complex component)
- NEFH (neurofilament heavy chain)
- NEFM (neurofilament medium chain)
- NFKB1 (nuclear factor kappa B subunit 1)
- NFKBIA (NFKB inhibitor alpha)
- NKX3-1 (NK3 homeobox 1)
- NPY (neuropeptide Y)
- NRIP3 (nuclear receptor interacting protein 3)
- P2RX5 (purinergic receptor P2X 5)
- PHGDH (phosphoglycerate dehydrogenase)
- PLA2G2A (phospholipase A2 group IIA)
- PLK1 (polo like kinase 1)
- PSAT1 (phosphoserine aminotransferase 1)
- PTP4A1 (protein tyrosine phosphatase 4A1)
- PTX3 (pentraxin 3)
- PYGL (glycogen phosphorylase L)
- RELB (RELB proto-oncogene, NF-kB subunit)
- RHOBTB3 (Rho related BTB domain containing 3)
- RHOH (ras homolog family member H)
- S100A12 (S100 calcium binding protein A12)
- SIK1 (salt inducible kinase 1)
- SLAMF7 (SLAM family member 7)
- STC2 (stanniocalcin 2)
- TESC (tescalcin)
- TNFAIP2 (TNF alpha induced protein 2)
- TNFAIP3 (TNF alpha induced protein 3)
- TNIP1 (TNFAIP3 interacting protein 1)
- TUBB2A (tubulin beta 2A class IIa)
- UBE2C (ubiquitin conjugating enzyme E2 C)
- YKT6 (YKT6 vesicular SNARE protein)
- ZFP36 (ZFP36 zinc finger CCCH-type)

Down-regulated or lower (65):
MEIS2, TMX4, SERPINE1, MEF2C, FOLR1, CAMK2N1, PRDX2, C2CD5, GSTA1, S100A2, SLC16A3, SFRP4, GNAI1, PROM1, KRT15, VWF, NREP, AKAP12, RNF128, LRRC17, TGFB3, SERPINE2, ATP9A, MAF, ADIRF,
TRIM2, SEL1L3, PRKCD, ANK3, PEX11A, DST, LOX, TACSTD2, SPOCK1, PODXL, EFHD1, MFSD1, HSPB1, DEPP1, CLU, ID4, ADAMTS1, NDRG2, SGCE, LAPTM4B, VAMP8, CORO1A, GATM, RGS1, KRT19,
NOX4, CRYAB, LDOC1, PBX1, LAMA4, ZNF512B, PCMTD2, CRABP2, NDRG1, CD24, NRP1, RPS4Y1, GPNMB, LTBP2, SLC3A1
